Organism: Homo sapiens
Source: Enrichr library LINCS L1000 Chem Pert
Set type: genes differentially expressed after treatment with a drug or compound
Resource: https://clue.io/

Up-regulated or higher (59):
DUSP6 OBSL1 SPINK1 GRB10 MINDY1 BCHE SPATA20 CARS1 ITM2A CBS VAT1 DPYSL3 NES ASNS LRP10 SAT1 PDZK1IP1 CLDN18 MEF2C GSTM3 MYO6 RCAN1 CDKN1C SOX4 PDGFA
LCN2 LDHB CHAC1 FHL2 PSPH XIST MMP12 ACAA1 CCND2 CXCL8 MAFF NDN MTHFD2 AMIGO2 ATP8B1 SQSTM1 SLC7A11 SRC PSAT1 DNAJC12 RBP1 FABP4 MARCKSL1 PHLDA1 COTL1
ANXA10 MMP7 GDF15 EIF4EBP1 PHGDH TFF1 CTH AMFR LAMC2

Down-regulated or lower (48):
ADI1 ALCAM ANPEP BIRC5 BZW2 CA12 CADM1 CCN3 CCNA2 CD24 CDC42 CEP15 CETN2 CLU COXFA4L2 CSTA DMTF1 DNAJC15 EFEMP1 EIF4G1 ELP1 ENPP2 FCER1A GLIPR1 HBB
HMGCS1 HMOX1 HNMT HSPA2 ID2 ID3 LOX MFAP5 NR1H2 PBK PLA2G2A POLE2 PPP1R3C PSMD9 PTGER4 PXMP2 RUBCNL S100A2 SERPINF1 SPARCL1 TGFBI VDAC1 ZBTB18

Gene set: LJP008 HEPG2 24H-azacitidine-1.11
